Set: Bmp mscs transcripts regulated list, PMC6997588 (Table4)
Species: Homo sapiens
Database: Enrichr library Table Mining of CRISPR Studies
Study: PMC6997588
Set type: hits from tables of published CRISPR screens

Genes (45):
ACTL6A, ATP13A2, BPTF, CCM2, CD151, CDK2AP1, CNN2, CNP, COL6A2, COX7A2L, CTDSPL, DAG1, EBF1, EFNB2, EHD1, EST, FAM111A, FDFT1, FNTB, HMGA2, HMGCS1, HSPA1A, HSPA1B, HSPB1, JPT1,
KLF13, L1CAM, LONP1, PLEC, PPT2, PTMS, QARS, RBX1, RFLNB, RPL37A, SFXN3, SLC25A37, SMPDL3B, SUGP2, TMX2, TNRC6A, TPI1, TPM2, UTP3, VAT1
